Organism: Homo sapiens
Source: Enrichr library LINCS L1000 Chem Pert
Set type: genes differentially expressed after treatment with a drug or compound
Resource: https://clue.io/

Up-regulated or higher (47):
- IGLJ3 (immunoglobulin lambda joining 3)
- PHGDH (phosphoglycerate dehydrogenase)
- RNF130 (ring finger protein 130)
- PDE4DIP (phosphodiesterase 4D interacting protein)
- TSPAN7 (tetraspanin 7)
- GAA (alpha glucosidase)
- WIF1 (Wnt inhibitory factor 1)
- TRBC1 (T cell receptor beta constant 1)
- SSR4 (signal sequence receptor subunit 4)
- RHOV (ras homolog family member V)
- PCNA (proliferating cell nuclear antigen)
- RUBCNL (rubicon like autophagy enhancer)
- ELF5 (E74 like ETS transcription factor 5)
- SATB2 (SATB homeobox 2)
- MAN1A1 (mannosidase alpha class 1A member 1)
- ELAPOR1 (endosome-lysosome associated apoptosis and autophagy regulator 1)
- SCD (stearoyl-CoA desaturase)
- FABP1 (fatty acid binding protein 1)
- IGKV1-5 (immunoglobulin kappa variable 1-5)
- NTRK2 (neurotrophic receptor tyrosine kinase 2)
- TPSAB1 (tryptase alpha/beta 1)
- P2RX5 (purinergic receptor P2X 5)
- MXRA5 (matrix remodeling associated 5)
- CKLF (chemokine like factor)
- TPSB2 (tryptase beta 2)
- C1S (complement C1s)
- CA2 (carbonic anhydrase 2)
- IGHM (immunoglobulin heavy constant mu)
- ENPP4 (ectonucleotide pyrophosphatase/phosphodiesterase 4)
- CRIP2 (cysteine rich protein 2)
- VAV3 (vav guanine nucleotide exchange factor 3)
- CCND2 (cyclin D2)
- RXYLT1 (ribitol xylosyltransferase 1)
- CXCL13 (C-X-C motif chemokine ligand 13)
- ADAMDEC1 (ADAM like decysin 1)
- HMGCS2 (3-hydroxy-3-methylglutaryl-CoA synthase 2)
- TOX (thymocyte selection associated high mobility group box)
- PLCB4 (phospholipase C beta 4)
- AMDHD2 (amidohydrolase domain containing 2)
- WASHC4 (WASH complex subunit 4)
- IGLV2-23 (immunoglobulin lambda variable 2-23)
- ICAM3 (intercellular adhesion molecule 3)
- ITPRID2 (ITPR interacting domain containing 2)
- CCNA1 (cyclin A1)
- SPINK1 (serine peptidase inhibitor Kazal type 1)
- C1R (complement C1r)
- HLA-C (major histocompatibility complex, class I, C)

Down-regulated or lower (59):
- IER3 (immediate early response 3)
- KLHDC2 (kelch domain containing 2)
- AKAP12 (A-kinase anchoring protein 12)
- KYNU (kynureninase)
- PLLP (plasmolipin)
- PRKCD (protein kinase C delta)
- SGK1 (serum/glucocorticoid regulated kinase 1)
- CNDP2 (carnosine dipeptidase 2)
- P3H2 (prolyl 3-hydroxylase 2)
- EGR2 (early growth response 2)
- ABCC1 (ATP binding cassette subfamily C member 1 (ABCC1 blood group))
- AMIGO2 (adhesion molecule with Ig like domain 2)
- DUSP4 (dual specificity phosphatase 4)
- MYC (MYC proto-oncogene, bHLH transcription factor)
- TFPI (tissue factor pathway inhibitor)
- ID4 (inhibitor of DNA binding 4)
- TMSB15A (thymosin beta 15A)
- ALDH1A3 (aldehyde dehydrogenase 1 family member A3)
- TXNRD1 (thioredoxin reductase 1)
- CCL2 (C-C motif chemokine ligand 2)
- ODC1 (ornithine decarboxylase 1)
- RIPK4 (receptor interacting serine/threonine kinase 4)
- GULP1 (GULP PTB domain containing engulfment adaptor 1)
- UPP1 (uridine phosphorylase 1)
- AOPEP (aminopeptidase O (putative))
- SERPINE1 (serpin family E member 1)
- NEDD9 (neural precursor cell expressed, developmentally down-regulated 9)
- HOXC6 (homeobox C6)
- DLK1 (delta like non-canonical Notch ligand 1)
- AZGP1 (alpha-2-glycoprotein 1, zinc-binding)
- CD55 (CD55 molecule (Cromer blood group))
- CYB5A (cytochrome b5 type A)
- TPM1 (tropomyosin 1)
- FN1 (fibronectin 1)
- CFI (complement factor I)
- ID2 (inhibitor of DNA binding 2)
- BAMBI (BMP and activin membrane bound inhibitor)
- BTG2 (BTG anti-proliferation factor 2)
- F2RL1 (F2R like trypsin receptor 1)
- S100A11 (S100 calcium binding protein A11)
- S100A10 (S100 calcium binding protein A10)
- CX3CR1 (C-X3-C motif chemokine receptor 1)
- ELF3 (E74 like ETS transcription factor 3)
- ANK3 (ankyrin 3)
- WDTC1 (WD and tetratricopeptide repeats 1)
- MAFF (MAF bZIP transcription factor F)
- FILIP1L (filamin A interacting protein 1 like)
- TIMP3 (TIMP metallopeptidase inhibitor 3)
- HSPA1A (heat shock protein family A (Hsp70) member 1A)
- FAS (Fas cell surface death receptor)
- CARD10 (caspase recruitment domain family member 10)
- CDKN1A (cyclin dependent kinase inhibitor 1A)
- GSTT1 (glutathione S-transferase theta 1)
- SPP1 (secreted phosphoprotein 1)
- LYZ (lysozyme)
- ADAMTS1 (ADAM metallopeptidase with thrombospondin type 1 motif 1)
- TUBB2A (tubulin beta 2A class IIa)
- AHR (aryl hydrocarbon receptor)
- TUBB2B (tubulin beta 2B class IIb)

Gene list: LJP005 SKBR3 24H-TWS-119-10
